Set: BRD-K33045404_-666_MCF7_6.0_h_10.0_um
Species: Homo sapiens
Database: Harmonizome dataset LINCS L1000 CMAP Signatures of Differentially Expressed Genes for Small Molecules
Set type: small molecule perturbation
Association: gene-small molecule associations by differential expression of gene following small molecule perturbation
Measurement: gene expression by L1000 assay

Increased expression (50):
- 1060P11.3
- ALOX5 (arachidonate 5-lipoxygenase)
- ARG2 (arginase 2)
- ASNS (asparagine synthetase (glutamine-hydrolyzing))
- CHAC1 (ChaC glutathione specific gamma-glutamylcyclotransferase 1)
- COL11A1 (collagen type XI alpha 1 chain)
- CPE (carboxypeptidase E)
- DCN (decorin)
- DEPP1 (DEPP autophagy regulator 1)
- DIPK1A (divergent protein kinase domain 1A)
- DNAJB1 (DnaJ heat shock protein family (Hsp40) member B1)
- DPP4 (dipeptidyl peptidase 4)
- DUSP1 (dual specificity phosphatase 1)
- EIF5A (eukaryotic translation initiation factor 5A)
- EML3 (EMAP like 3)
- FADS1 (fatty acid desaturase 1)
- FLT1 (fms related receptor tyrosine kinase 1)
- GJA1 (gap junction protein alpha 1)
- GLS (glutaminase)
- GRB7 (growth factor receptor bound protein 7)
- H1-0 (H1.0 linker histone)
- HAPLN1 (hyaluronan and proteoglycan link protein 1)
- HMOX1 (heme oxygenase 1)
- HSPA1A (heat shock protein family A (Hsp70) member 1A)
- HSPA6 (heat shock protein family A (Hsp70) member 6)
- HSPA8 (heat shock protein family A (Hsp70) member 8)
- IER3 (immediate early response 3)
- KCNK3 (potassium two pore domain channel subfamily K member 3)
- LMO3 (LIM domain only 3)
- LTB (lymphotoxin beta)
- LXN (latexin)
- MAN1A1 (mannosidase alpha class 1A member 1)
- MARS1 (methionyl-tRNA synthetase 1)
- MKNK1 (MAPK interacting serine/threonine kinase 1)
- MLLT11 (MLLT11 transcription factor 7 cofactor)
- MME (membrane metalloendopeptidase)
- NELL2 (neural EGFL like 2)
- NMU (neuromedin U)
- NPTX2 (neuronal pentraxin 2)
- PDZK1IP1 (PDZK1 interacting protein 1)
- PTGIS (prostaglandin I2 synthase)
- RFNG (RFNG O-fucosylpeptide 3-beta-N-acetylglucosaminyltransferase)
- SCNN1A (sodium channel epithelial 1 subunit alpha)
- SLC25A14 (solute carrier family 25 member 14)
- SLC7A5 (solute carrier family 7 member 5)
- SOD2 (superoxide dismutase 2)
- TFPI2 (tissue factor pathway inhibitor 2)
- TPSAB1 (tryptase alpha/beta 1)
- UCHL1 (ubiquitin C-terminal hydrolase L1)
- VTCN1 (V-set domain containing T cell activation inhibitor 1)

Decreased expression (44):
ABCA1, ABHD2, ADH5, AGR2, AK4, ALDH1A1, CES1, CLU, CPD, CSRP1, DDX3Y, DHRS2, DKK1, DUSP3, FABP1, GADD45B, GOLM1, IGFBP7, KLF4, KYNU, LAMP5, LGALS3, LMO2, MEIS1, NFATC3,
NIP7, NUP98, PAICS, PDLIM1, PLAC8, PLEC, POLR2L, PTCH1, PTGER4, RPS4Y1, RRP8, RRS1, SFN, SPARCL1, TBX2, TFF3, TPM4, TSPAN8, TXN
